Organism: Homo sapiens
Source: BioGRID ORCS
Library: Avana (CRISPRn, knockout, Cas9)
Format: Pool, negative selection
Genes scored: 17670
Analysis: CERES
Hit criterion: Score.2 (FDR) < 0.05
Study: Meyers RM (2017), PMID 29083409

Hits (1977):
PSMB3, SARS1, EEF2, PSMD7, CCT3, CCT4, PSMA6, YARS1, CDC45, EIF2S1, DBR1, PPP2R1A, DYNLRB1, SNRPD1, SS18L2, PCNA, WEE1, VPS25, LUC7L3, NARS1, RAN, TRMT112, RPA1, RPS20, WDR82,
RPL23, PSMA1, BUB3, POLR3A, SNRNP200, PSMA3, PHF5A, KIF11, INTS9, LSM2, POLR2L, GINS2, RUVBL1, UTP4, TARS1, RRM2, ATP6V0C, NUDT21, ETF1, RACK1, DONSON, PUF60, PDRG1, RPS6, RPLP2,
CDC123, PRPF31, TBC1D3C, SOD1, PCBP2, TXNL4A, SPC24, GUK1, PLK1, ANKLE2, POP5, PSMB5, CHAF1B, PPWD1, CENPN, PSMD3, POLR1C, PRPF19, KPNB1, CDK7, HNRNPK, RPL37, CDC16, SF3A1, PPP2CA,
CCT2, FAU, RRM1, RPS11, FARSB, RPL8, POLE2, NEDD1, ARL2, NIP7, AARS1, XPO1, KIF18A, DDX49, AIRIM, SF3B3, EIF3A, SNRPF, CHEK1, UBL5, SRSF2, POLR3H, NELFB, TUBB, NEDD8,
POLD3, PSMD13, GINS1, NDC80, ESPL1, BIRC5, SMU1, POLR3B, TUBG1, RAE1, PAFAH1B1, INTS11, TUBGCP2, ANAPC11, LTO1, RPL27, TIMELESS, COPS5, ATP6V1F, RFC3, SF1, PSMA4, PRELID1, KARS1, DNAJC17,
RBM14, SPOUT1, RPL18, LYRM4, RSL24D1, CDC23, MAK16, CENPW, COPB1, PRPF6, RPL7, NCBP2, ZPR1, CDK1, SNRPA1, SNAPC5, PSMD14, ERH, POLR2I, COPB2, MTREX, POLR2E, SEPHS2, RNGTT, RPS13,
SNRPD2, WDR43, HAUS5, RPS17, ALDOA, PRPF8, RPS29, MCM5, ECT2, RPS9, CDC27, MYC, UBTF, RPL4, RRP12, CTCF, MED30, XRCC6, SENP6, CIAO3, PSMB4, ATP6V1B2, DUT, RPL9, LONP1,
U2AF1, SRBD1, DTL, ECD, RPL12, HNRNPH1, HSPA9, SBDS, RPS16, TRNT1, TCP1, SNRPB, TRIAP1, SNRNP25, CIAO1, RPL14, CHMP6, EIF4A3, TRAPPC1, NOP58, COPA, MAGOH, PFDN2, VCP, PRC1,
POLR3F, ELP3, RNPC3, CARS1, CLNS1A, UBE2N, UTP15, PSMA2, POLR2B, DDX55, PSMG4, SNRPE, H3C15, CNOT3, ISCU, PSMC3, ACTL6A, PWP2, SF3B5, RPL11, XRN2, RPLP0, ARMC7, PPA1, RPA3,
DDB1, ATP1A1, MAD2L2, DDX47, CLTC, SF3B1, SEH1L, CWC22, TUT1, POLE, PSMA5, ZMAT2, PDCD2, PSMD6, XAB2, HAUS1, SYS1, RPL19, DHX8, SEC13, SRP54, MMS22L, PELP1, ELP5, GPN1,
DDX10, BRF2, PPP4C, LRR1, PSMA7, RPS24, PSMD4, DHX37, RPS15A, VARS1, RPL24, INTS3, QARS1, POLR2A, SNU13, POLR3K, HARS1, ILF3, PRELID3B, RPL3, DDX54, DYNC1H1, RPL31, BUB1B, CSE1L,
RPL10A, POLR1A, NCAPG, RABGGTB, ATP2A2, PSMD11, BANF1, SF3A2, POLR2G, SAE1, SUPT6H, SNAPC1, DPAGT1, POLR2C, CDC5L, RFC2, LSM7, AURKB, BUD31, MTBP, PSMB6, NFS1, MED11, POLR2J, WDR55,
SLU7, SSU72, MASTL, WDR77, TRAPPC3, RPL37A, SDE2, CEP192, NUP93, WDR18, DHX15, CRCP, TOP2A, GAPDH, MIS18A, ORC6, THAP1, PPP1R12A, COPS6, SNRNP70, TIMM10, URB1, NOL10, CKAP5, RPP21,
IMP4, RPAIN, EIF2B3, CRNKL1, CHMP2A, ACTR2, EIF3CL, FBL, PKMYT1, ELP6, RPS25, RUVBL2, EIF1AD, DHDDS, PLK4, DCTN5, RBM22, AURKA, PELO, SF3B4, NOC4L, U2AF2, UBE2I, RAD9A, TONSL,
CENATAC, TBL3, GGPS1, TANGO6, DCTN6, SLC39A7, RBM8A, METTL14, OSGEP, NUP43, RBM25, USP36, PSMB2, SMC2, YJU2, NOP56, CENPK, PRMT5, ALG11, PPP1R8, RBBP6, CCNA2, ATP6V1A, PMPCA, GEMIN5,
SEC61A1, EIF4A1, TTC27, AFG3L2, BUD23, RBM48, CDIPT, NUP205, SF3B2, AHCTF1, SRSF11, CHAF1A, RPL27A, ARIH1, CHERP, ATP6V0B, EXOSC8, DYNC1I2, MMS19, RCC1, PRPF38A, NOP2, NUP133, GSPT1, CDK9,
EIF3I, NACA, CCT5, NAA50, RPL5, EIF3B, NMT1, PRMT1, RPL32, BRIX1, TPX2, DDX56, CCT8, POLR1B, RPTOR, ANAPC4, METTL16, CPSF1, LSM8, SNAPC3, NAT10, CDC7, ZNHIT2, HDAC3, GPN2,
NUP85, WDR73, SRSF1, SUPT5H, MSTO1, LSM6, COPZ1, HNRNPU, EXOSC6, GINS4, NUTF2, RPL17, VIRMA, MTOR, MCM2, SSRP1, THOC1, NOP10, HINFP, USP5, ELOB, UBE2M, SNW1, ANAPC2, CPSF4,
CDC20, DTYMK, KDM2A, COPS4, RRS1, RPS19, ABCE1, CSTF1, PABPN1, DDX51, TXN, RPS8, TSR1, CLP1, POLD1, HSPD1, RFC5, RABGGTA, EIF2B2, RPL13, AFG2B, THOC7, RPS3, NAE1, GTF3A,
PSMD1, EXOSC4, PFDN1, DDX42, MDN1, KANSL3, HYOU1, TRAPPC4, LCMT1, SRSF7, TBCB, DPH3, CDCA8, TAF1C, MCM7, SRSF3, RMP64, CDT1, NSF, HNRNPM, PFDN6, TTI1, PSMD12, RACGAP1, OIP5,
CNIH4, GNB1L, MED8, PRIM1, EFTUD2, SNRNP35, LSM3, TOMM22, CIAO2B, POLR2D, ANAPC1, TUBGCP3, ZMAT5, EIF3E, RPS27A, ACTR1A, ATF4, NUS1, RPP14, ZNF830, CHCHD4, NUF2, DDX41, GPN3, ACTR6,
NHLRC2, DAD1, RPL18A, CMTR1, WDR5, MCM6, KIF23, TARDBP, WDR75, RPS23, COPS3, BRAT1, NPLOC4, TBCC, HNRNPC, SEM1, RPN1, SRSF10, NIFK, PSMC6, BORA, PSMG2, GINS3, MARS1, GTF2A2,
IMP3, INTS1, UBC, CIAPIN1, TBC1D3H, EIF3H, SFPQ, RPP40, NCAPD3, GCN1, NOB1, NOC3L, CAPZB, COPS8, WDHD1, LETM1, SBNO1, FCF1, ELL, CHD4, SMC4, PPAN, SUPV3L1, RPS28, MIS18BP1,
ATP6V1G1, CHMP4B, SAP18, POLR2K, EIF5A, RPS3A, RPL35, RPL23A, IARS1, TOP3A, DSN1, SGO1, RBM39, WDR74, MED9, SNRPC, TUBGCP5, RAD21, RPP30, DHX33, RSL1D1, MED26, WNK1, RPS12, SMG6,
UTP20, CSNK2B, SPC25, BMS1, NRBP1, NOP16, DARS1, ARMC5, MCM4, BANP, USPL1, LSM4, TRAPPC11, CPSF2, SNUPN, SACM1L, RPL36, GTPBP4, DHPS, ITGAV, RBBP8, RNMT, ALG2, SNAPC2, URM1,
NAA15, PAK1IP1, THOC3, NCBP1, CHTF8, PPP2R2A, GARS1, FOXD4, NHP2, GTF2B, GTF2E1, TOPBP1, ZBTB35, RPAP1, ISY1, TBCD, PIK3C3, PHB1, HSPA5, SMG1, NOL9, EPRS1, RBBP5, HMGCS1, UBA2,
PCID2, ZCRB1, PSMB7, RPLP1, EWSR1, PHB2, FNTB, EIF3G, SMC3, TMA16, VPS28, TUBA1C, SNF8, TICRR, MNAT1, RTCB, ALG1, SHQ1, CFAP298, PCBP1, ILF2, ESF1, SNRPB2, EIF5, CPSF3,
CDC6, CHMP3, NVL, GPS1, HAUS4, PTPMT1, EFL1, NLE1, PMF1, PAM16, BYSL, BOP1, PYROXD1, SAP30BP, WDR12, PRPF38B, EMC3, RPL38, IPO11, SNRNP27, MED22, MRGBP, PES1, NELFA, ELP2,
HSPE1, PDCD11, BRCA1, JAZF1, KTI12, NCAPH2, ATP6V1E1, BRD4, PPME1, KRR1, SETD1A, NDOR1, NXF1, NMD3, EXOSC5, IARS2, RPL7A, ATR, RPL26, SART3, NR2C2AP, RARS1, SRP72, IPO13, KRABD5,
TPR, PSMG3, EXOSC2, RFT1, CDC42, PSMD2, STX5, YARS2, SYF2, RPS15, XRCC5, TRAF2, MAD2L1, SYMPK, RPS14, ROMO1, MED4, NOL6, DDX11, EIF2AK4, PKM, SRP9, RBM17, PPP1R10, MRTO4,
MED1, AK6, TBCA, GRB2, UBA3, HNRNPL, EIF4G2, EMC7, NUP98, TNPO3, HEATR1, NDUFAB1, IK, PGS1, SART1, INTS5, DDX6, ARCN1, METAP1, CENPC, PABPC1, EXOSC10, WBP11, VMA12, POLA2,
INTS4, RPS18, MIS12, PLRG1, SUPT16H, RAB7A, CCNL1, EIF4E, AQR, TAF5, WDR3, NSA2, TINF2, SRP14, ALG14, PGAM1, YPEL5, TSG101, INTS7, METAP2, SKA3, HAUS6, KIN, CDC37, FAM25G,
BRF1, TSEN54, NRF1, TRAPPC8, KRI1, SMN2, RTTN, PAXBP1, CACTIN, TAF7, CTU2, CTNNBL1, RIC1, INCENP, FMC1-LUC7L2, UFD1, RPA2, ARFRP1, GPX4, PRPF40A, UBR4, RAD17, SNRPG, MAT2A, DBF4,
TAMM41, POP1, RAD51, CCT6A, ARPC4, TAF6, SON, SRRM1, KATNB1, ACTR8, POLR2F, SLC35B1, NAPA, SF3B6, DMAP1, LSM5, TTC4, EEF1A1, CEP131, UPF2, ZNF492, MVK, EEF1G, POLR2H, DDX59,
UQCRH, GTF3C6, UPF1, RBMXL1, EIF6, TIPRL, NUBP2, CTR9, PRRC2A, ZBTB11, PSMC5, MRPL21, RBBP4, TSPYL5, SNAP23, PSMG1, WDR7, ESS2, WARS1, ZC3H8, YEATS4, PLA2G10, MFAP1, TRAIP, DOHH,
SKIC8, TERF2, CDC73, NFYC, THG1L, UTP3, GFER, SMNDC1, RTEL1, RPL15, RRN3, VPS18, SF3A3, PSMC1, NUP58, UTP18, INTS14, PRPF3, CTDP1, TFIP11, HJURP, CCDC174, RRP1, CCNK, GMPPB,
KAT8, POLR1H, TXNL4B, MPHOSPH10, RPN2, MOCS3, NSMCE1, POLR3D, DHX9, PTPN23, INTS8, ZC3H18, CENPP, GTF2E2, RPRD1B, ATP6V1C1, VPS37A, EXOSC9, VPS33A, TTK, TSEN2, AGAP6, FEN1, TRRAP, NRDE2,
CDCA5, TELO2, RANGAP1, TOP1, GNL3, EIF3D, GEMIN6, PPP1R2, EIF3M, RBM19, TIPARP, SRP68, DCTN2, DDX18, PI4KA, COPG1, NCAPG2, DDX23, EIF2B1, NELFCD, DDX27, PFDN5, TIMM9, VMA22, SEPSECS,
EP400, AFG2A, TMEM258, GRWD1, THOC5, SASS6, POLR3E, LSG1, TUBA1B, C3orf38, MED7, TAF2, RPL34, NCKAP1, DNM2, TIPIN, SCFD1, DDOST, LARS1, ZNG1B, RPS5, EEFSEC, CENPT, SMG5, WDR70,
PRPF4, PDAP1, CHCHD1, BARD1, MCM3AP, UBE2L3, MTPAP, MCL1, XRCC3, CENPA, HIRA, CPSF6, IPO7, RPS21, CENPE, CYCS, KCMF1, ST20-MTHFS, GNL2, SKP1, TMED2, HAUS3, SRCAP, PSTK, TLN1,
TRIP13, U2SURP, YJU2B, UBE2D3, FDXR, HSPE1-MOB4, RPS27, EIF4B, NUP160, SNRPD3, ELP1, NXT1, MCM3, VPS13D, EXOSC1, SMCHD1, EIF3F, MEN1, WDR1, TIMM44, ZNF559, SPCS3, VHL, CCNH, DENR,
VPS51, H2BC11, RAD51D, CCDC86, OR4F4, NOP14, FBXO5, SLC7A6OS, ALYREF, EBNA1BP2, AHCY, TXNRD1, EPN3, ACTR10, PPARGC1B, ERCC2, PPIE, TOMM40, PPIL4, YTHDF2, TACC3, TUBGCP4, TMED7, PREB, AKIRIN2,
USP37, NPEPPS, ASNS, AQP7, PAF1, EIF4G1, GRPEL1, EEF1B2, GGTLC2, VMP1, KAT5, FARSA, URI1, PSMC2, MRPS21, CINP, TGS1, NUBP1, NOP9, GTF2H4, TPT1, AAMP, MED17, RPP25L, CHMP5,
SUMO2, TRAPPC5, PPP1R11, PMPCB, ANAPC13, RPP38, SPDL1, ZNHIT3, DDX24, CUL2, MSL1, NAA20, CNOT1, ATP5F1D, PCF11, RIOK1, GALP, YY1, ATP5F1E, RRP7A, RPS7, AASDHPPT, DIS3, CUL1, NOL11,
MLST8, PTK2, SPDYE1, EIF2B4, ELAC2, KLC2, MCMBP, FGF10, POP4, ADRM1, NUP155, CFLAR, SARNP, BCLAF1, NDC1, USP39, YKT6, PPP6C, DSCC1, PSMB1, RPL17-C18orf32, ZFP36L1, ENO1, PNN, RNPS1,
RRP15, MED6, VPS35, PPP1R7, NUCB1, BUB1, RPL36AL, CFAP20, RTF2, HAMP, NFYB, METTL3, SKP2, FXN, EXOSC7, ATRIP, TARS2, ZNF317, WWTR1, LRRC37A3, UTP23, TTI2, SRFBP1, ACTB, TTC1,
ANKRD20A2P, VPS41, NPM1, TAF10, PPIL2, RAD51C, HAUS8, MRPL57, RPS2, POLR1F, CFAP410, ATP5F1B, CCAR1, ZNF207, NAA25, CENPH, GOSR2, TUBA1A, COPE, SYT1, BCL2L1, TUBGCP6, CCT7, NOP53, LCE1C,
NUP214, FIP1L1, DNAJC13, GOLGA6A, PPRC1, GJA3, GTF2H1, ICE2, NOLC1, SPRTN, COG3, NUP107, UBR5, LTV1, NPAT, ANAPC10, DDX19A, COPS2, TUBB8, TP53RK, DCTN3, NUP62, YBX1, NCAPH, PDCD5,
PHAX, POLD2, SETDB1, GBF1, LSM11, NUP35, FBXW11, WBP1L, RPAP2, DHX36, AGAP5, MRPL43, BDP1, SIN3A, GTF2F2, RPL30, SFSWAP, MYBBP1A, CCND1, WTAP, MRPL4, RPF2, DDX21, ZNF335, ZNF574,
DNAJA3, DCTN4, DDX19B, LRRC37B, ZNF254, RPL6, INTS12, INTS15, MRPL45, SUGP1, ACIN1, KANSL1, ADAT2, OR1J1, ORC5, CDK11A, SLC35G6, ATP5MF, NUCLEOLIN, PNO1, POLR1E, PSMD8, CHMP1A, MED18, MED21,
RGPD6, HEMK2, TBCE, DNAJC9, MVD, NCAPD2, PNPT1, CSNK1A1, SMC6, SMC5, ARPC3, NBEAL1, CFDP1, SNAPC4, PSME1, CHTF18, ATP6V1D, KRTAP4-2, ZWINT, ORC3, MARS2, HYPK, PDPK1, HGS, EIF4E2,
CDK2, RCL1, CUL3, ELP4, UBA52, MRPL27, USP7, OR1D2, RBX1, ITGB5, RFC4, TAF1B, SMARCB1, WDR24, SNRNP40, NSMCE3, AP2M1, CWC27, CBX1, TEDC1, NUP88, EDC4, PFDN4, MRPL49, HSCB,
ANAPC15, TMX2, YAE1, MRPL33, SEC61G, ELAVL1, CCNB1, MRPL10, ICE1, GTF2A1, DNM1L, ALG1L1P, EEF2KMT, THAP12, PIK3CA, EIF2B5, POLR3C, INTS10, MYBL2, SNIP1, DDX20, MRPL53, RPL7L1, PDCD6IP, OR5K2,
CDC40, ABCF1, CRLS1, PNKP, DIDO1, ZNRD2, RNF4, POP7, URB2, EXOSC3, GTF2H2C, SRSF6, YTHDC1, ORC1, MAPRE1, NSMCE2, PYM1, CYFIP1, VRK1, PRKRIP1, CNN2, TSEN34, OR7D4, GTF3C2, TIMM13,
NUP54, ETFB, PTCD3, RNF8, DICER1, HMGN2, PPY, PHF12, WDR26, USP8, TICAM2, NKAPD1, SLC7A8, PIK3R1, H2BC14, NOL12, DLG1, FAM86B1, GAK, POTEG, XPO5, ATP6V0D1, MED28, STX18, MYADM,
ERCC3, CTU1, ING3, MEPCE, ARGLU1, REV3L, RANBP2, WDR33, RAC1, YEATS2, OTOP1, SDAD1, GEMIN4, INS, SCNM1, OSTC, H3-3A, EMC1, PC, TMED8, ZMYND8, ATP6V1H, CLSPN, UBAP1, RPSA,
FOXL2, TRMT5, NFRKB, RIOK2, NUDC, TOMM20, TIMM23, ORC4, MRE11, BRCA2, MRPL12, ATP5F1A, UBXN4, TPI1, SUPT4H1, HSPA14, WDR25, CENPS, MIOS, CRIPTO, EXOC3, ZRANB2, PLEKHG3, HBS1L, NBPF3,
PIK3R4, STIL, DR1, VPS4B, H2AX, CDK6, MRPL18, TPRKB, ATP5ME, RICTOR, MIDN, FOSL1, MAEA, IFITM3, DSCR4, TAF8, CADM4, UNC50, ANAPC5, MYO1H, OR4C6, THAP11, ACOT12, RPL41, TTF2,
MRPS11, PFN1, UTP25, LSM10, FAM32A, PTBP1, ACTR1B, XRN1, NSL1, IYD, TPP2, LENG8, BRK1, ZNG1E, UTP11, PPP1R15B, ZSCAN20, MRPL38, NAA35, PRDM10, SLC25A10, ELOA3BP, H2BC13, MRPL16, ARPC2,
TBC1D3B, LARP1, NAF1, ATP5F1C, TUBE1, RSRC2, RBAK-RBAKDN, OR7A17, BRD2, ZFP90, HOXD13, FNTA, RPE, CWF19L2, NOL8, ASB4, ARF4, KNL1, TNNT2, VEZT, STRAP, UBA5, SPCS2, MRPS23, KLHL11,
DDX46, KRT10, C19orf53, PPIL1, HARS2, SGPP1, DNAJC8, USH1G, FERMT2, BTBD9, AATF, CHMP7, KIF14, RTRAF, ZNF253, RPL28, CSTF3, SDC1, MAP2K7, THOC6, RPAP3, CWC25, PPP1CB, AAAS, LSM12,
HNRNPH3, TUBD1, KANSL2, TFDP1, CEP55, DNAAF10, ITGB7, SPAG5, MRPS16, MAP3K7, NDUFS5, CFL1, SNRPA, EXOC7, DIMT1, NUMA1, NEK1, RNF31, UFM1, VPS29, RBM28, KRTAP5-7, CIP2A, KEAP1, SGSM2,
HMGCR, RNF14, INTS13, ARRB1, PPAN-P2RY11, TSC22D2, SPTSSA, POU5F1B, TERF1, KIF18B, SNRNP48, IPO9, RBM42, GTF2H2, NUDT4, C9orf78, TSFM, CDK12, SLBP, ARID3A, GTF3C3, DHX16, MZT1, RGP1, CCDC59,
ATG9A, IFITM2, TADA2A, CMIP, GSDMA, DDX52, E4F1, CEBPZ, H2AC12, MRPS9, RELA, ACTR3, PPP2R3C, ZNF728, ZNF468, BAP1, GTF3C4, H2BC6, MRPL55, IFT70A, SP2, TXNDC9, ISG20L2, QRSL1, GTF3C5,
TBC1D3F, MRPS5, PPP1CA, GOLGA8N, NOC2L, ZBTB17, COX17, SLC39A5, SAMM50, COG2, CFD, ATXN10, ANKRD11, GFM1, SRPRA, COASY, STRN, ANKS6, ZNG1C, MRPS12, PSMC4, SEC63, TFB2M, INTS6, MRPL15,
SERBP1, NOPCHAP1, AP2S1, TEDC2, NOL7, TCOF1, SETD2, KDM8, KPNA6, MED25, COX5A, ZNF676, CLASRP, LRPPRC, GYS1, INTS2, SDHAF2, BUD13, MRPS14, GTF3C1, MRPL35, FAF2, ISCA2, PDCD7, WAC,
PRKAR1A, SUGT1, ARGFX, CEP85, RMI1, TUSC3, MRPS34, ZNF382, POLRMT, CEP43, SLC38A2, HLA-C, MST1, MRPL39, TSLIG1, ZCCHC9, GET3, RIPK1, TNPO1, NOTCH2NLA, COX5B, EIF5B, PWP1, SLC4A5, LAMTOR4,
729574, SSBP3, ZNHIT6, RNF168, TWF1, CPAP, ACTR5, SINHCAF, TUBB3, DPF2, SMG7, RCC1L, OR7A10, PNISR, ZNF442, CHGA, GLTPD2, LINC03124, UBE2H, NEMF, NOM1, DEK, ELOC, ERVW-1, EMC4,
ZNF236, CASQ1, SMUG1, TUBA3D, EPOP, TOE1, VPS16, SET, WASHC3, INO80B, DDX5, LIN9, RPL29, ZNF763, CTBP2, STAT5A, EIF5AL1, PSD4, RRP9, OR2T4, BRD8, PKN2, CIT, ZNF284, RPL35A,
GEMIN7, CPNE7, TMSB10, KIF20B, DRAP1, DPPA5, ACLY, PLEKHN1, NDUFA11, CBLL1, SURF6, ANKRD49, GLRX3, H2AC4, UTP6, SRP19, DPH6, PPP6R3, GOLGA8K, REV1, GPX5, BCAR1, CFAP97, NUMBL, SCAF1,
ACTG1, POGZ, CMPK1, CNOT2, CMKLR1, KCNC3, ZNF577, MGAT1, ZFC3H1, TEX10, MED20, TRAF3, ZNF407, OR2T3, NBPF11, MANF, TM7SF2, H3-3B, DDN, COG4, TRA2B, ATP13A1, COX7C, RNF40, PALB2,
STRIP1, DCTN1, RTF1, MIMS1, STARD7, PRORP, OR6F1, TRNAU1AP, VARS2, CENPL, ASF1B, ATP5MG, LIN54, BBLN, BRPF1, UBE2C, EIF2S2, HECTD1, ATP5PB, HMGB1, CCDC144NL, GOLGA6L6, DPY19L2, ARMC6, DHX30,
OR4N2, MTRNR2L1, PRPF18, GRAMD1A, ELOF1, HSF1, EMC2, JTB, HSBP1, PDCL3, SRPRB, C1D, TRPV3, HNRNPA2B1, CEBPA, NDUFB3, EXOC1, CCDC43, FKBP3, SAP130, H2BC4, STUB1, UQCRFS1, RBM27, MRPL34,
FDPS, RPS19BP1, SRRT, BTAF1, ZFP69B, GAR1, FRG2, FTSJ3, DAP3, RBM5, NOS1AP, PRODH, CYC1, BPTF, TAF1A, RANBP1, CXCL14, PTPN11, OPA1, FAM133B, EXOC5, DPH1, DDA1, RHOQ, TIMM29,
ZDHHC17, IDI2, PRPF39, RPF1, NDUFB4, ABHD17A, H3-5, BHMT2, CRACD, ZNF687, MED10, LIN52, CEP135, VPS54, RNF5, FBLIM1, ZC3HC1, GPR17, MRPS27, MRPS6, KIFC2, CCP110, CXXC1, POMP, CAND1,
GSTT2B, LSP1, POLQ, TNFAIP2, UQCRB, KMT2A, CNOT9, LCN10, DNAJB6, GATAD2A, GTF2H3, SLC25A26, MRPL13, CAP1, ZNF24, RGPD2, COL11A2, COPRS, DTX2, SOD2, MRPS22, MKNK1, H2AC13, SRRM2, RNASEH2C,
GPAT2, NPHS1, GON4L, TWNK, GOLGA6L1, PSAT1, YRDC, OLFML3, ZFP1, LINC03040, MMP17, MRPL41, RFFL, OR4K1, SLX9, JUN, LCE3C, MTRNR2L8, EIF3J, MFN2, MCRS1, NDUFAF8, MATR3, RCOR1, EPC2,
G2E3, STIMATE-MUSTN1, LURAP1L, CLDND1, CPOX, PDCD6, GOLGA6L10, LTB4R2, OR8D1, NUDCD3, ABHD11, SKA1, OR2M3, NPB, RAD54L2, OR11H1, BET1, INO80, METTL17, MRPL19, SARS2, CEP68, TNNT1, KIF20A, PCNX3,
POLG2, NUP153, LYZL4, USF2, OR8A1, RAB6A, NDUFA2, VPS72, LAMTOR2, FANCM, CACNB3, DEF8, CENPS-CORT, MED19, TMEM130, OR2T5, EGLN2, MED24, ZNF14, H2AC20, FLII, WSCD2, C1QTNF4, DNAJC11, OR51E1,
C19orf67, SEC62

Screen: Cell-essential genes in Daoy
To identify gene hits at an FDR < 0.05, ORCS estimated FDRs for the CERES Avana dataset using customized gold-standard positive and negative sets of genes. The custom positive set included genes essential in at least 90% of cell lines in both the CERES Avana dataset (PMID:29083409) and the 10 lines included in Bertomeu et al. (PMID:29038160). The custom negative set included genes essential in zero cell lines from one of the two datasets and in <=10% of the other dataset.
Cells: Daoy (Medulloblastoma Cell Line)
Setup: Timecourse, 21 Days
Phenotype: cell proliferation
